Organism: Homo sapiens
Source: Harmonizome dataset NIBR DRUG-seq U2OS MoA Box Gene Expression Profiles
Set type: drug perturbation
Association: gene-drug perturbation associations by differential expression of gene following drug perturbation
Measurement: gene expression by RNA-seq

Increased expression (87):
FDXR KRT17 PHPT1 GPX1 RPS15 CDPF1 ASL RPS27L GDF15 S100A6 RPS19 TMEM258 IFI27L2 RPL35 RPL18A CISD3 UQCR11 RPS16 BUD31 FHL2 SLTM RPL30 RPS17 PRDX5 RPL36
S100A2 RPS18 RPL37A RPS5 LAGE3 IL18 NDUFAF8 RPL18 CST3 NTPCR SHISA5 RPS3 APOBEC3B ATP6V0B S100A9 LAMTOR4 ATP5MC1 RPS21 ATOX1 COX6B1 REXO2 NDUFA11 UBA52 RPL37 BAX
RPLP2 LCE1E FAM50A MRPL41 EXOSC4 CHURC1-FNTB TIMP1 COX8A EIF6 POP7 PHLDA2 FAAP20 DDTL RPLP1 LGALS7B LSM7 LCE1B RPS29 UQCRQ OST4 ZNRD2 NUDT8 CIB1 MIMS2 B3GAT3
PPDPF PSMB5 LY6E ZNF593 GSTP1 MT1E TSPO IL1A KRT34 ECI1 C11orf24 DDB2

Decreased expression (63):
DHRS2, MCM3, MCM5, MCM6, TPM1, CENPF, AURKA, CDC20, EIF1, BMP4, PIF1, PSRC1, INPP5A, SERPINH1, TPX2, PTBP1, STARD8, MEPCE, MYO5B, SON, LDHA, GGA3, KPNB1, PLK1, BIRC5,
CHD4, CDV3, CDKN1B, S100PBP, HSD17B4, CXCL14, TNS3, CDCA8, ZNF143, SNIP1, TNFRSF12A, WASL, PABPC4, HNRNPA2B1, CDH2, DYRK4, MKI67, TFG, SLC12A7, ZNF251, MAGED1, OSMR, GLIS2, PKM, PIANP,
CBX3, USP22, SND1, TIAM2, CDCA3, ATXN7L3B, CDCA4, B4GALNT4, SEMA4D, RNF167, SSBP3, PIMREG, TIPE1

Gene set: AB-12-IS33_10uM
Dose=10uM, Melphalan (Novartis, 460612)
Link: https://pubchem.ncbi.nlm.nih.gov/compound/460612
